Organism: Homo sapiens
Source: Enrichr library LINCS L1000 Chem Pert
Set type: genes differentially expressed after treatment with a drug or compound
Resource: https://clue.io/

Up-regulated or higher (244):
REEP4, RFX1, ERC2, CFHR4, ATG4B, EPOR, ARL4C, FNBP1, RNF34, ARL2BP, COL8A1, ACTB, EDEM3, AAK1, GDI2, CFH, ZNF586, ASRGL1, LOXL1, CUL4A, CD55, CNTN1, POLR3F, PLXNA1, CHST5,
AURKA, SOD2, DHRS2, CD53, CHAF1B, SPPL2B, NPEPL1, SLC3A2, ERLIN1, PTK2B, PLXDC1, SERPINB13, HBB, SMARCA4, TPM1, IGHM, FABP5, CPED1, PLVAP, INVS, TMEM97, ADAM10, OSER1, CDKL1, ARID5A,
UBE3B, RFPL2, FPR3, PRX, DCTN5, KLHL21, CD40, MYLK, PPP1R14B, SNAPC3, DICER1, CDHR1, PLP1, CNGB3, ITGA8, APOC1, MPC2, ACTN2, EDA2R, DCAF10, H3C11, MIA2, ARHGEF3, SSTR3, MTHFD2,
CIB2, GID8, CUL9, DNMT3L, AKAP8L, ANP32A, CRTAP, CCL25, ACKR4, PLS3, SMARCD2, COPS7A, SPN, HSP90B1, FRS3, BSPRY, SMG7-AS1, HDAC6, EPN2, PKP3, CENPC, CPNE3, COL11A2, PKLR, ZXDB,
ANKRD12, HNRNPH2, MELK, DMP1, SLC38A6, NREP, CASKIN2, ALDH3A2, PPARG, PLSCR4, H2BC8, PRKAG2, MAIP1, PLXNB1, SLC38A7, ADRA2A, POP5, C2CD5, PHGDH, AMT, CD81, PLSCR2, SIKE1, SPACA9, RBM15B,
CYP2J2, DNAH9, BBLN, POLG2, CELSR3, EPAS1, CEP72, RIMS2, SPINK2, SOX11, RPL31, COQ8A, COL8A2, CLU, SRC, OLFML2B, PRB1, FBXL6, AMZ2, STX1A, PODXL, PSMC6, NQO2, REG1CP, SPDL1,
NOTCH1, TCF7, PTMA, CHD5, SKIC2, HAUS5, HFE, CETN1, STXBP2, CTBP2, SLC22A1, TRIM13, C5, CALM1, DPM2, CPS1, ABI2, ENSA, POLR2J, CCR3, LSM14A, MAPKAPK5-AS1, HOOK2, HSPH1, CRISP3,
ERG, ATP11B, CAPRIN1, MNAT1, WASHC3, AGRN, SLC30A10, RRP8, ADCYAP1, JUN, EML3, BCL2L14, RPA1, CASP8, HCG4B, RREB1, AKAP9, FBXO9, ZSWIM1, AKR1C2, HSD17B11, RPA2, RITA1, ZXDC, JPT2,
ZWILCH, CYLD, SLC29A1, LHFPL6, SQLE, THRA, CPA4, DNAH17, ACAP1, HNF4G, DVL1, FSCN1, GRM4, SLC35E2A, TIMELESS, VEGFA, EIF2D, CFTR, CEP68, RNMT, CBLL1, VCAN, HAX1, CHRNA9, NRG1,
RETREG2, CD6, HHEX, SLC25A13, DMD, BTN3A3, FGG, SRGN, PRKCQ, SRPK3, RGS5, KCNK10, APOE, RNASEH2A, GRID2, YJU2, RPL18, APEH, STIMATE

Down-regulated or lower (72):
- ZYX (zyxin)
- MRPL19 (mitochondrial ribosomal protein L19)
- ZSCAN12 (zinc finger and SCAN domain containing 12)
- GABRG2 (gamma-aminobutyric acid type A receptor subunit gamma2)
- CLINT1 (clathrin interactor 1)
- CBX8 (chromobox 8)
- ZNF839 (zinc finger protein 839)
- IKBKE (inhibitor of nuclear factor kappa B kinase subunit epsilon)
- MAPKAPK2 (MAPK activated protein kinase 2)
- EFHC1 (EF-hand domain containing 1)
- ZNF10 (zinc finger protein 10)
- KRT85 (keratin 85)
- PEX11A (peroxisomal biogenesis factor 11 alpha)
- HNRNPL (heterogeneous nuclear ribonucleoprotein L)
- USP7 (ubiquitin specific peptidase 7)
- ANKRD34C (ankyrin repeat domain 34C)
- ITFG2 (integrin alpha FG-GAP repeat containing 2)
- CIB2 (calcium and integrin binding family member 2)
- DPT (dermatopontin)
- KLK13 (kallikrein related peptidase 13)
- ECPAS (Ecm29 proteasome adaptor and scaffold)
- EED (embryonic ectoderm development)
- PRPF18 (pre-mRNA processing factor 18)
- SLC17A7 (solute carrier family 17 member 7)
- GMFB (glia maturation factor beta)
- ARMH3 (armadillo like helical domain containing 3)
- ANO10 (anoctamin 10)
- BCL6 (BCL6 transcription repressor)
- BAHCC1 (BAH domain and coiled-coil containing 1)
- AMN (amnion associated transmembrane protein)
- DNAH6 (dynein axonemal heavy chain 6)
- NUP210 (nucleoporin 210)
- SNHG20 (small nucleolar RNA host gene 20)
- ZSCAN16 (zinc finger and SCAN domain containing 16)
- CD3E (CD3 epsilon subunit of T-cell receptor complex)
- UBE2A (ubiquitin conjugating enzyme E2 A)
- PTPN21 (protein tyrosine phosphatase non-receptor type 21)
- ATP6V1A (ATPase H+ transporting V1 subunit A)
- ANKRD2 (ankyrin repeat domain 2)
- GPR161 (G protein-coupled receptor 161)
- ARAP3 (ArfGAP with RhoGAP domain, ankyrin repeat and PH domain 3)
- PSMG1 (proteasome assembly chaperone 1)
- TRAM2 (translocation associated membrane protein 2)
- GABBR1 (gamma-aminobutyric acid type B receptor subunit 1)
- ADCK2 (aarF domain containing kinase 2)
- CYP2C9 (cytochrome P450 family 2 subfamily C member 9)
- ANKHD1 (ankyrin repeat and KH domain containing 1)
- ANKRD12 (ankyrin repeat domain 12)
- GABRQ (gamma-aminobutyric acid type A receptor subunit theta)
- FOLH1 (folate hydrolase 1)
- ADGRE3 (adhesion G protein-coupled receptor E3)
- LPGAT1 (lysophosphatidylglycerol acyltransferase 1)
- IGFALS (insulin like growth factor binding protein acid labile subunit)
- CTSE (cathepsin E)
- ARL1 (ARF like GTPase 1)
- H2AC4 (H2A clustered histone 4)
- KCNJ3 (potassium inwardly rectifying channel subfamily J member 3)
- TRAPPC6A (trafficking protein particle complex subunit 6A)
- ANKLE2 (ankyrin repeat and LEM domain containing 2)
- SESN1 (sestrin 1)
- CLN8 (CLN8 transmembrane ER and ERGIC protein)
- FZD9 (frizzled class receptor 9)
- H2AC6 (H2A clustered histone 6)
- ATXN2L (ataxin 2 like)
- COPB2 (coat protein complex I subunit beta 2)
- IL1B (interleukin 1 beta)
- CTNNA1 (catenin alpha 1)
- TBK1 (TANK binding kinase 1)
- COPZ1 (coat protein complex I subunit zeta 1)
- CNOT4 (CCR4-NOT transcription complex subunit 4)
- GNA11 (G protein subunit alpha 11)
- CDK2 (cyclin dependent kinase 2)

Set: CPC006 VCAP 6H-geldanamycin-10.0
